Perturbed factor: HSF2 (DataSet_03_130)
Species: Homo sapiens
Database: KnockTF
Method: differential expression after knockdown or knockout of a transcription factor or cofactor; direction is not given

Most changed genes, in the source's order (500):
AGR3 IFI44L IFI44 SCUBE2 BST2 IFI27 SAMD9 ABCA12 PSMB8 FGF13 CMPK2 CCDC83 CRISP3 SYBU RLN2 HMCN1 PKIA CALCR ERRFI1 CEACAM6 UBE2E2 ELAPOR1 IFIT1 DSCR8 ARNT2
BAX UGDH TRIM16 SULF1 FOXI1 IFIT3 SLC2A10 FAS HERC5 PSMB9 CDCA7L DDX60 PXDN MUCL1 UBE2L6 COL3A1 AGR2 TRANK1 GALNT7 CAV1 KRT6A MX1 CSTA PLCB4 SLC16A14
ITM2A PCDHB14 OAS2 NTN4 SOX9 NMI AKR1C3 SH3BGRL PRRG1 UBE2M SHFL VAV3 TFF3 MAP4K3 RAMP3 TIMP2 S100P CSGALNACT1 ADORA2B GRB14 SP110 CEACAM5 SERPINA1 ASCL1 RDX
FAT1 TMEM45A IFT70B PAPSS2 UGT2B15 PKIB PYGL TMEM87B NPY5R ATP8B2 RAP2C PCDH8 MUC1 PDIK1L CALB2 SPOCK1 GBP3 CLIC3 UPK3A PARP12 COL4A6 OAS1 DLST SPRR1B STT3A
S100A14 NUCB2 IFIT2 IFITM1 NMU KLK11 CDH18 SGPP2 CTHRC1 HS3ST3A1 BAMBI MX2 CA2 CPE BLNK ARMCX2 PRICKLE2 SDCBP AP1S1 SLC41A2 CD36 SOX2 CLDN5 BMP5 PMAIP1
FRK ISG15 LYSMD3 TP53INP2 GLCE KRTAP4-5 FHL1 MATCAP1 TMEM140 B3GALNT1 COBL USP18 SLITRK6 NUDT13 PLAT KRT23 PPIL4 FZD6 GPR137C FSIP1 NCEH1 GFRA1 CYP1B1 FEM1C STAT1
RAB30 ARL13B RFXAP SDC1 DTX3L CTSH MAP2 IGF1R SCIN TEKTL1 XAF1 MFSD6 ULBP2 PARP9 EIF4EBP1 TAP1 DDX60L ATP6V0A4 RNF149 RIGI ZDHHC23 C14orf132 CLSTN2 HACE1 CACNA1F
CEBPE BBS12 CELSR2 STC1 PADI3 SLC39A7 TAF1D NINL CHUK DZIP1L H4C8 SAXO6 LOXL1 MICB IFIT5 WIPI1 NEBL TM4SF1 AMIGO2 SPATA31G1 ZNF516 CXCL14 PCDH10 NAP1L2 FAR1
GRHL1 DCLK1 HERC6 LOC155060 ARRDC4 C21orf91 MACC1 H2BC4 ZNF700 NFKBIZ LOXL3 BCAS3 BATF ZNF623 EIF5A2 PDZK1 EML1 GALNT12 LGALS3BP TRPC1 SHROOM2 C9orf152 SLC9A7 KAT2B APOD
CCNYL1 ZNF600 CYP1A1 BHMT ID2 MBNL3 GCHFR TOP6BL HAPLN1 FILIP1L PGBD5 ERC2 PLCXD3 VPS4B HOMER1 NELL2 NRIP1 CIRSR CTSC FRMD5 LRRC47 PLS1 CD59 ARL5B EGR3
CRLF3 SCARNA15 ADM TAP2 OAS3 TMEM123 PCDHGA4 S100A16 HAND2 PKD2 GGT1 TRPM2 SLPI VPS37A SGMS2 TARDBP PABPN1 MATN3 PAFAH2 CNOT12 POM121 GALNT14 CAPN2 WASF3 WDR87
ATP8A2 SEC24D SIDT1 PLPP1 SMAD1 WDR5B AREG NLRC5 KLF4 ADCY6 TTC14 DSP SP100 OPHN1 NCKAP1 THRB RAD51AP1 SLC1A1 PHOSPHO2 PI4KA BEX5 MYH10 PIBF1 TPK1 MAP3K14
TNFSF10 CASP7 BNIP3L LYN ID1 EFR3A HMGN5 MEIS2 SYCP2 IGFBP6 VANGL1 TMEM150C SETBP1 NR4A2 ST6GALNAC2 HNRNPA1 GPR87 SNX8 ZMAT1 CLSTN1 ARL15 HROB TFF1 THOP1 RET
SASH1 BAK1 ENTPD7 PCDH7 LDHD BCL7C TACR2 TMEM266 UPP1 FGF16 FBXL9P PITPNB TNFRSF12A PFKFB3 C2CD4A CAV2 SOCS6 PIP5K1A PRKX CLGN HCFC2 COL4A5 FAM8A1 LOC100132352 ZNF184
MBOAT1 H2BC21 NBPF4 ANKRD2 C1orf226 KRT9 NUBPL CYFIP2 CDK6 PGCKA1 HLA-C TCF15 SPATA18 KCNE4 KCNS1 H1-9P WWC2 ASTN2 LXN SGMS1 CENPV KRCC1 RPS6KC1 CFAP44 SLC16A9
TWSG1 GBP2 TBL1Y ARMCX3 TMCO1 RSPH1 GORAB EPRS1 HHAT BNIP2 LNPK MVP GNB4 COXFA4L3 S100A1 ZNF268 EAF1 CTRL HSPA2 MDK GBF1 ENPP4 ANXA1 ELOVL7 TTC39C
DNAJB2 EPDR1 ACTL7A ITGA6 HDX H3C2 POLR1G ITIH2 COL12A1 CITED4 GFPT1 VTCN1 AOAH ZP4 CLK1 GOLGA1 ANKRD46 MPIG6B ZNF260 RERG C10orf88 COL5A2 GAL3ST1 PTGFRN SOAT1
SSC5D HOXA5 PEAR1 FUBP1 LOC257396 SLC44A3 ENPEP INTS6L LAMP2 HLA-B LYPD6 ATAD1 ANKRD13C TMEM31 SLIT2 ZNF782 IFIH1 STIP1 KLF6 GRK1 MOV10 ZNF23 FAM193A OR1D2 ZNF266
COXFA4L2 ZCCHC24 ZNF223 PCDHB16 DCBLD1 SNX30 ENPP5 SPAG1 CLDND2 EDEM3 CEP120 HERC2 RND3 KBTBD7 WASHC4 DYNLT3 ZNF283 ZNF251 PPM1B COX7A1 SUSD6 ZNF792 PABIR2 CALCOCO1 HES7
HIF1A POM121L8P ZNF658 SENP7 S100A2 NEMP2 TYRP1 GPATCH2 FBXL5 ZNF84 MAN2B2 SYPL2 CADPS2 NTN3 IKBIP ZG16B AGA GPCPD1 ATRNL1 NBPF1 CGA LAMP3 C11orf96 ZNF750 OCA2
